Organism: Homo sapiens
Source: Harmonizome dataset LINCS L1000 CMAP Signatures of Differentially Expressed Genes for Small Molecules
Set type: small molecule perturbation
Association: gene-small molecule associations by differential expression of gene following small molecule perturbation
Measurement: gene expression by L1000 assay

Increased expression (166):
1060P11.3, AARS1, ABAT, AKAP12, AMDHD2, ANK2, ANPEP, APOD, AREG, ARG2, ARHGEF2, ASNS, ATF3, ATF4, AZGP1, BMP2, BTG1, BZW2, CARS1, CCL20, CCNG2, CD44, CD55, CDKN1A, CEBPG,
CFLAR, CHIC2, CHRDL1, CRISPLD2, CRYM, CTH, CXCL2, CXCL3, CXCL8, CYP1B1, DDIT3, DDIT4, DDX10, DNAJB2, DNAJB9, DUSP5, DUSP6, EDNRA, EGFR, EGR1, EGR2, ELOVL5, EPAS1, EREG, ETS1,
ETV1, FBN1, FHL2, FOSB, FOSL1, FOSL2, G0S2, GAB2, GADD45A, GARS1, GEM, GFPT1, GK, GPM6B, GRB10, GRB14, GRIA2, GSTT1, HBB, HBEGF, HERPUD1, HLA-B, HLA-F, HLA-G, HSPA13,
IER3, IGHD, IGHM, IGL, IL13RA2, IL6, INHBA, INSIG1, ISG20, JUN, KLF2, KLF4, KLF6, KLF9, KRT18, LDLR, LGALS3BP, LMCD1, MAFF, MCL1, MGLL, MOCOS, MSMO1, NAV2, NEAT1,
NEBL, NFIL3, NPC1, NR4A1, NR4A2, NUCB2, NUPR1, P2RX4, PCK2, PCSK5, PFDN2, PGGHG, PHGDH, PHLDA1, PHLDA2, PLAAT3, PLAAT4, PLAUR, PMAIP1, PPP1R15A, PTGS2, RBKS, RGS2, RIPK2, RRAD,
S100A11, S100P, SARS1, SCD, SCPEP1, SDC4, SERPINA1, SERPINA5, SERPINB2, SERPINE1, SFTPB, SHMT2, SLC25A36, SLC2A3, SLC3A2, SNHG32, SORBS2, SPARC, SPINT2, SPOCK1, STC2, STX1A, SULT1C2, TAF1D, TFF1,
TFF3, THBS2, TIPARP, TNFAIP6, TRIB3, TRIM2, TSC22D1, TSC22D3, UPP1, VCAN, VEGFA, WIPI1, WSB1, XBP1, YARS1, ZEB2

Decreased expression (63):
C1QB, RBP1, GOLGA8A, KCTD12, KIF20A, RUNX3, CD163, B3GNT1, CCND1, TMEM168, ATF5, PI3, S100A8, UBE3C, S100A9, CEMIP2, PIK3C2B, MMP9, CALM1, GET1, GRWD1, CCND3, POLR2L, HSPA1A, MARCKS,
MARCKSL1, HAT1, LYZ, NUP62, HDAC2, OXTR, C1QA, ID2, BCHE, PUDP, ADGRA3, LYPD1, SNCAIP, RRP1B, PODXL, AUTS2, TSEN2, FASTKD1, CCNF, UPK1B, TSPAN4, RAB4A, H2AX, ALDH3A1, ZC3HAV1,
SNX6, DNAJA1, UCHL1, CDC25A, FCGBP, AURKA, ITGB2, SOX11, DERA, BLCAP, USP7, TSPAN12, NT5DC2

Set: BRD-K10705233_GW405833 hydrochloride_A549_6.0_h_40.0_um
